Set: MARK3
Organism: Homo sapiens
Source: Harmonizome dataset CM4AI KOLF21J CRISPRi Gene Perturbation Atlas
Set type: gene perturbation
Association: gene-gene perturbation associations by differential expression of gene A following perturbation of gene B
Measurement: gene expression by RNA-seq
MAP/microtubule affinity-regulating kinase 3. The protein encoded by this gene is activated by phosphorylation and in turn is involved in the phosphorylation of tau proteins MAP2 and MAP4. Several transcript variants encoding different isoforms have been found for this gene. [provided by RefSeq, Oct 2011] (NCBI Entrez Gene Database, 4140)

Increased expression (256):
KLHL33 GMFG POSTN ANGPTL7 MUC6 TMPRSS4 SLC22A13 FAM131C S100B ARL5C DUXB DAND5 NOX3 ZNF541 FNDC8 FBXO39 NGB GPR35 LCN12 DNAI1 DUSP13B TMEM121 PPDPFL LEP ATOH7
OR52N2 ROBO4 MUC20 B3GNT3 SLC5A7 PRICKLE4 PDE6C SRMS RNF17 ISM2 TAS2R13 VSX1 CLEC5A DNMT3L GPR4 WNT8A TMPRSS11A XPNPEP2 NANOS3 SSTR4 ALPK2 HCRTR2 SHD FABP12 CD69
SLC28A2 UBA7 ASB12 LILRB5 LYVE1 SOX14 OTUD6A ADIPOQ DGAT2L6 CABS1 VSTM2A ZNF560 S100A2 TMEM217 OR2A1 PNMA6F PTH1R GBP3 C3AR1 VGLL2 MLN TAF9B C1QTNF9B LOC124901449 BDKRB1
GC STYXL2 ODAD1 DEPP1 EXOC1L CIMAP1C NHERF4 CIMAP1D GREP1 CLEC20A SEPTIN12 JAML DNAAF8 MATCAP2 OR52E4 CFC1 NHLRC4 NPNT FCER2 NUBP1 OR8D4 CD48 AMBN TUBA3E MYOC
CCIN TFEC PGC SH3TC1 LY6K FAM228A SLC22A8 SDR16C5 ACE2 ROPN1 C9 C7orf57 BARX2 MYOG ACOT4 MYO1A NT5DC4 CHIT1 PTGDR DBX2 LRRC15 IL12A CHRFAM7A SPATA9 KRT13
ALDH3A1 STMND1 RGR RHAG AMN GPBAR1 RNF224 TH OCM NUTM2D PLGLB2 CARD6 P2RX1 SEC14L3 GOLGA6D WFDC9 SLC6A17 F2RL2 SCGB1D2 TRIM50 CBX8 CLEC4G TAF7L NOX1 GLOD5
GAGE10 CLIC5 VWA7 IGFBP5 RGS11 EFCAB3 SERPINB12 MUC16 XK CD52 TRHR GREM1 NXF3 ANGPTL3 NKPD1 ZNF835 NLRP3 MROH2A NRG4 PRG2 VMO1 PITX3 GGN APCDD1 BTBD19
RNASE6 SLC36A3 TGM4 ST18 CITED1 ANKRD2 MSMP SLC51B LHX2 SULT1C3 HTR1B CYP2W1 ITPKA LAMB4 DRC1 EIF3CL CCDC166 WNT10A TMEM215 CBS FLOT1 SBF1 NUTF2 MYO3A TMC4
PPP3CA PRKD2 ARHGAP33 TNFSF13 PAX5 NFX1 FN1 CHODL ATXN7L3 PSMD9 NT5C3A PGLYRP1 AQP1 PLAC9 GID4 CAPN15 OLIG1 SLC12A9 MUC4 TM9SF2 MINDY3 SPOP ACTN1 DHPS PUS7
CAMTA1 MEX3C CFAP77 NXPH4 ASH1L NCEH1 TLCD4 LTV1 SIX4 LENG9 CELSR2 DCTN4 TRAPPC9 KLC2 WIPF2 ZDHHC2 ADCY2 TRPC6 HS3ST4 GALNT17 PEMT BIRC2 CIP2A PDGFD CEP55
FAM20B CDKL2 GPHRA MRPL45 DRC2 SZT2

Decreased expression (139):
- SLC9B1 (solute carrier family 9 member B1)
- MASP2 (MBL associated serine protease 2)
- APBB3 (amyloid beta precursor protein binding family B member 3)
- WNT3A (Wnt family member 3A)
- ERAS (ES cell expressed Ras)
- CLPSL1 (colipase like 1)
- SLC30A10 (solute carrier family 30 member 10)
- KYNU (kynureninase)
- TACSTD2 (tumor associated calcium signal transducer 2)
- ZNF256 (zinc finger protein 256)
- S100G (S100 calcium binding protein G)
- TMEM45B (transmembrane protein 45B)
- KIF12 (kinesin family member 12)
- SPINK6 (serine peptidase inhibitor Kazal type 6)
- BRICD5 (BRICHOS domain containing 5)
- DPYSL4 (dihydropyrimidinase like 4)
- PCDHGA12 (protocadherin gamma subfamily A, 12)
- SMCO3 (single-pass membrane protein with coiled-coil domains 3)
- NIPSNAP3B (nipsnap homolog 3B)
- BMP8B (bone morphogenetic protein 8b)
- APOA1 (apolipoprotein A1)
- ZNF492 (zinc finger protein 492)
- USP24 (ubiquitin specific peptidase 24)
- STARD6 (StAR related lipid transfer domain containing 6)
- LRRIQ3 (leucine rich repeats and IQ motif containing 3)
- RSPH4A (radial spoke head component 4A)
- LIPT2-AS1 (LIPT2 antisense RNA 1)
- OR2T8 (olfactory receptor family 2 subfamily T member 8)
- DDC (dopa decarboxylase)
- MARK3 (microtubule affinity regulating kinase 3)
- CFAP157 (cilia and flagella associated protein 157)
- CCDC178 (coiled-coil domain containing 178)
- SMIM41 (small integral membrane protein 41)
- SPATA45 (spermatogenesis associated 45)
- TREH (trehalase)
- ZFP92 (ZFP92 zinc finger protein)
- MRPL27 (mitochondrial ribosomal protein L27)
- SMIM24 (small integral membrane protein 24)
- CLTA (clathrin light chain A)
- JMJD6 (jumonji domain containing 6, arginine demethylase and lysine hydroxylase)
- ABCA2 (ATP binding cassette subfamily A member 2)
- UBAP1L (ubiquitin associated protein 1 like)
- PLCD1 (phospholipase C delta 1)
- ZBED8L (ZBED8 like)
- TIMM23 (translocase of inner mitochondrial membrane 23)
- USP47 (ubiquitin specific peptidase 47)
- ECHDC1 (ethylmalonyl-CoA decarboxylase 1)
- AZIN2 (antizyme inhibitor 2)
- SRSF3 (serine and arginine rich splicing factor 3)
- DYNLL1 (dynein light chain LC8-type 1)
- RNF20 (ring finger protein 20)
- USP14 (ubiquitin specific peptidase 14)
- ADCK2 (aarF domain containing kinase 2)
- RBM8A (RNA binding motif protein 8A)
- LSM8 (LSM8 homolog, U6 small nuclear RNA associated)
- ERVFRD-1 (endogenous retrovirus group FRD member 1, envelope)
- OPLAH (5-oxoprolinase, ATP-hydrolysing)
- SPG21 (SPG21 abhydrolase domain containing, maspardin)
- RBX1 (ring-box 1)
- LAGE3 (L antigen family member 3)
- DCAF12 (DDB1 and CUL4 associated factor 12)
- SLC25A6 (solute carrier family 25 member 6)
- FLRT3 (fibronectin leucine rich transmembrane protein 3)
- RGPD6 (RANBP2 like and GRIP domain containing 6)
- BCHE (butyrylcholinesterase)
- ABCG1 (ATP binding cassette subfamily G member 1)
- ANAPC2 (anaphase promoting complex subunit 2)
- PHYHIPL (phytanoyl-CoA 2-hydroxylase interacting protein like)
- GNL1 (G protein nucleolar 1)
- STK17A (serine/threonine kinase 17a)
- CFDP1 (chromatin remodeling protein CFDP1)
- MGAT5B (alpha-1,6-mannosylglycoprotein 6-beta-N-acetylglucosaminyltransferase B)
- SPECC1 (sperm antigen with calponin homology and coiled-coil domains 1)
- PDGFRB (platelet derived growth factor receptor beta)
- CFAP68 (cilia and flagella associated protein 68)
- NPM1 (nucleophosmin 1)
- GNG3 (G protein subunit gamma 3)
- LSM7 (LSM7 homolog, U6 small nuclear RNA and mRNA degradation associated)
- PLSCR1 (phospholipid scramblase 1)
- MAP4K3 (mitogen-activated protein kinase kinase kinase kinase 3)
- HYI (hydroxypyruvate isomerase (putative))
- C16orf54 (chromosome 16 open reading frame 54)
- KMO (kynurenine 3-monooxygenase)
- TRIM58 (tripartite motif containing 58)
- EFHD2 (EF-hand domain family member D2)
- GPX2 (glutathione peroxidase 2)
- YBX1 (Y-box binding protein 1)
- KLHL32 (kelch like family member 32)
- ERN1 (endoplasmic reticulum to nucleus signaling 1)
- SFR1 (SWI5 dependent homologous recombination repair protein 1)
- HELLS (helicase, lymphoid specific)
- PRDX4 (peroxiredoxin 4)
- HLA-DMA (major histocompatibility complex, class II, DM alpha)
- ENPP2 (ectonucleotide pyrophosphatase/phosphodiesterase 2)
- TXN2 (thioredoxin 2)
- FMO5 (flavin containing dimethylaniline monoxygenase 5)
- BCL2L14 (BCL2 like 14)
- COPB2 (coat protein complex I subunit beta 2)
- ACP3 (acid phosphatase 3)
- ZMIZ1 (zinc finger MIZ-type containing 1)
- HSP90AA1 (heat shock protein 90 alpha family class A member 1)
- PKD1L1 (polycystin 1 like 1, transient receptor potential channel interacting)
- VANGL2 (VANGL planar cell polarity protein 2)
- BRSK1 (BR serine/threonine kinase 1)
- OSBPL3 (oxysterol binding protein like 3)
- IFFO1 (intermediate filament family orphan 1)
- ATP5ME (ATP synthase membrane subunit e)
- PNMA8A (PNMA family member 8A)
- AKAP5 (A-kinase anchoring protein 5)
- CCDC142 (coiled-coil domain containing 142)
- CEP162 (centrosomal protein 162)
- RPS13 (ribosomal protein S13)
- TAF6 (TATA-box binding protein associated factor 6)
- KIAA2012 (KIAA2012)
- SETMAR (SET and mariner transposase domain methyltransferase)
- FRMPD4 (FERM and PDZ domain containing 4)
- TMTC1 (transmembrane O-mannosyltransferase targeting cadherins 1)
- SCAP (SREBF chaperone)
- SF3A2 (splicing factor 3a subunit 2)
- VAMP5 (vesicle associated membrane protein 5)
- POLR2K (RNA polymerase II, I and III subunit K)
- BLCAP (BLCAP apoptosis inducing factor)
- TMEM234 (transmembrane protein 234)
- TMEM208 (transmembrane protein 208)
- TRPM7 (transient receptor potential cation channel subfamily M member 7)
- CPAMD8 (C3 and PZP like alpha-2-macroglobulin domain containing 8)
- TRPC3 (transient receptor potential cation channel subfamily C member 3)
- N4BP2L2 (NEDD4 binding protein 2 like 2)
- PLEKHO2 (pleckstrin homology domain containing O2)
- PRKG1 (protein kinase cGMP-dependent 1)
- PPP2R2B (protein phosphatase 2 regulatory subunit Bbeta)
- EMILIN2 (elastin microfibril interfacer 2)
- ULK1 (unc-51 like autophagy activating kinase 1)
- NCBP1 (nuclear cap binding protein subunit 1)
- TOGARAM1 (TOG array regulator of axonemal microtubules 1)
- DRC11 (dynein regulatory complex subunit 11)
- ZBED3 (zinc finger BED-type containing 3)
- ATP5F1A (ATP synthase F1 subunit alpha)
- XRCC5 (X-ray repair cross complementing 5)
